Gene list: Balsalazide-1100 mg/kg in Water-Rat-Liver-3d
Species: Rattus norvegicus
Database: Enrichr library DrugMatrix
Set type: genes differentially expressed in rat or human cells and tissues after a compound
Resource: https://ntp.niehs.nih.gov/drugmatrix/

Up-regulated or higher (315):
Aadat, Abat, Abcb11, Acaa2, Acat1, Acly, Acsl1, Acsl4, Adamts1, Adhfe1, Adi1, Adora3, Adtrp, Auh, Agxt2, Aifm1, Ak2, Akr1c14, Aldh3a2, Aldh6a1, Ankrd13c, Anxa1, Apoa2, Apoa5, Apoc1,
As3mt, Atp5f1a, Atp5f1c, Atp5mc3, Avpr1a, Baat, Bcap31, Bckdhb, Bkgd, Btbd1, Btf3l4, C18h18orf32, C3, C4bpa, C5h1orf210, C9, Canx, Ccdc47, Ccl6, Cd74, Cdc50a, Cdh1, Cdk19, Cela1, Cept1,
Chchd3, Chka, Chmp5, Ciao2a, Clta, Cmbl, Cmpk1, Comt, Copa, Copb2, Cox7b, Cp, Cpq, Cpt1a, Creg1, Crot, Ctla2a, Ctsf, Cul3, Cxcl12, Cycs, Cyp2a2, Cyp2c22, Cyp2c6, Cyp3a18,
Cyp51, Dcph1, Ddc, Ddx27, Decr1, Depp1, Dgat2, Dnaja2, Dnase1l3, Dnpep, Dpyd, Dpys, Dram2, Dstn, Dusp11, Ebpl, Echdc2, Eef1b2, Ehhadh, Eif5, Erlin1, Esd, Etfb, Fabp7, Fads1,
Fads2, Fahd2a, Fam162a, Fasn, Fbxw5, Fetub, Fgf9, Fndc3a, Fth1, Fyttd1, G6pc1, Gbe1, Gc, Gch1, Gck, Gclc, Gdi2, Gk, Glod5, Grpel1, Gstt3, Gtf2h5, Hadh, Hadhb, Havcr1,
Herpud1, Hhex, HIAT1, Hmga2, Hmgb1, Hmgcs1, Hmgn1, Hnrnpk, Hprt1, Hsbp1, Hsd17b10, Hsd17b12, Hsd17b2, Hspe1, Hypk, Ifrd1, Insig2, Irf7, Kank1, Khk, Kmo, Lamp2, Lamtor2, Larp4b, Ldhal1,
LOC120101643, Lrp1, Lrp11, Lsm14a, Mal2, Man1a1, Map2k5, Marchf6, Mbl1, Mcee, Me1, Mfsd2a, Mgat4b, Mgmt, Mif, Mpc1, Mrpl11, Mrpl16, Mrpl30, Mrpl32, Mrpl41, Mrpl42, Mrpl43, Mrpl53, Mrpl9,
Mrps23, Mrps28, Mrps35, Msrb1, Mtarc1, Mtch2, Mtx2, Mxd4, Naxd, Ndufa5, Ndufb10, Ndufv2, Nfe2l2, Nfib, Nipsnap3a, Nit2, Nlgn2, Nme1, Npm1, Nrep, Nt5e, Nudt4, Nupr1, Oas1k, Osbpl9,
Park7, Pcbp1, Pdcd6, Pecr, Pfdn1, Pgk1, Pgrmc1, Phb2, Plac8, Polg2, Pon2, Popdc2, Ppcs, Ppp1r14a, Prdx4, Psma4, Psma5, Psmb10, Psmb3, Psmb4, Psmc4, Psmd2, Psme2, Psme4, Pxmp2,
Rab11a, Rab5if, Rarres2, Rbbp7, Rbm39, Rbp1, Rcbtb2, Rcl1, Rdh7, Rida, Rnase4, Rnaset2, Rnf130, Rpl10, Rpl10a, Rpl12, Rpl23, Rps11, Rps15, Rps19, Rps6, Rpsa, RT1-Da, Sccpdh, Scp2,
Sdf4, Sdhb, Sec11a, Sec11c, Selenof, Serpina3m, Serpind1, Serping1, Slc19a2, Slc22a1, Slc38a2, Slc40a1, Slco2b1, Smim14, Smim7, Snw1, Son, Sparc, Srd5a1, Srsf11, Ssr3, Sult1e1, Sypl1, Tacr1, Tagln2,
Tarbp2, Tardbp, Tars1, Tbca, Tbce, Tceal8, Tfrc, Timm8a1, Tm4sf4, Tm9sf2, Tmem135, Tmem14c, Tmem150a, Tmem176a, Tmem183a, Tram1, Trappc13, Tsc22d1, Tsc22d3, Tsen34, Tsku, Tubb4b, Uba2, Ube2b, Ube2l6,
Ubl3, Ugdh, UGT1A6, Uqcrh, Use1, Vdac3, Vegfa, Vkorc1, Vmp1, Washc3, Yipf1, Zc3h15-ps3, Zfand6, Zfp354a, Zfp36l1

Down-regulated or lower (285):
Abcc6, Abhd14b, Acadl, Acadm, Acox1, Adh1c, Agt, Ahcy, Akr7a3, Alad, Alb, Amacr, Amfr, Ang, Ap2m1, Apoa1, Apoe, Araf, Asgr1, Asgr2, Aspg, Atp5mc1, Atp5mc2, Atp5pb, Atp5po,
Atp6ap2, Azgp1, Bach1, Bsg, Bud23, C1qa, C1qb, C1qbp, C4bpb, Ca5a, Calm2, Carhsp1, Cbs, Cd14, Cd302, Cd63, Cdc42, Cdipt, Cdo1, Ces1c, Cfi, Cfl1, Chst10, Ciapin1, Cideb,
Cisd1, Cisd3, Clp1, Clu, Coa5, Col18a1, Col6a1, Cops9, Copz1, Cox19, Cox5a, Cpb2, Cpn1, Ctbs, Ctsc, Cuta, Cyb5a, Cyp1a2, Cyp2c11, Cyp2e1, Dapk1, Dcun1d5, Dcxr, Dhrs1, Dhrs3,
Dio1, Dynll1, Eci3, Edf1, Eef1g, Egfr, Ephx1, Ephx2, Erp29, Exosc4, F10, F5, Faap24, Fabp1, Fah, Fam98a, Fbxo9, Fcgrt, Fgb, Fh, Fkbp1a, Fmo1, Fmo5, Ftcd, Furin,
G0s2, Gabarap, Gamt, Gchfr, Ghdc, Gjb1, Gnmt, Grhpr, Gsta2, Gstm1, Gsta3, Guk1, Hacl1, Hp, Hpn, Hrg, HSD3B, Hspa5, Hspa8, Ibsp, Inhbe, Isca2, Itih3, Itih4, Itpa, Jagn1,
Jtb, Kat2b, Kdelr2, Kmt2b, Kynu, Lamp1, Lamtor1, Ldha, Lrba, Lrpprc, Luc7l2, Lypla2, Macrod1, Macroh2a1, Mag, Manf, Maob, Masp2, Mat1a, Mat2b, Mdh2, Mgat3, Mgst1, Mpst, Mrfap1,
Mrpl17, Mrps24, Mrps5, Mst1, Mtarc2, Naxe, Ncln, Ndufa3, Ndufaf8, Ndufb11, Ndufb7, Ndufb8, Ndufs7, Nedd4, Nedd8, Nek7, Nipsnap1, Nit1, Nme2, Nme3, Nsdhl, Nsun2, Orm1, Osgin1, Otc,
Pabir1, Pah, Papss2, Pck1, Pdia3, Pdlim1, Pemt, Pgam1, Phlda3, Pigr, Pklr, Plg, Pnpt1, Polr2g, Ppa1, Ppif, Ppp1cc, Ppp2r1b, Prdx1, Prdx2, Prelid1, Prodh2, Psma6, Psmc1, Psmd11,
Psme1, Psmg1, Pts, Pttg1ip, Rack1, RGD1561181, RGD1564906, RGD1565157, Rheb, Rnls, Rpl29, Rpl39, Rpl6, Rps10, Rps17, Rps3a, Rps8, Sar1b, Sdc2, Sec31a, Selenbp1, Selenop, Serp1, Serpina10, Serpina11,
Serpina3c, Serpina3n, Sert1, Sgta, Slc10a1, Slc25a10, Slc25a3, Slc25a30, Slc27a2, Slc38a3, Slpi, Smad5, Smim8, Smpd1, Snrpel1, Sod1, Spcs3, Spp2, Srm, Stac3, Stap2, Stard10, Stmp1, Stt3b, Sub1,
Sult1a1, Sult2a1, Swi5, Tent4b, Tgoln2, Timm23, Tle5, Tmbim6, Tmed7, Tmed9, Tmem223, Tmem254, Tmem50a, Tpt1, Trap1, Trappc6a, Tst, Ttc23, Txn1, Ugt2b15, Upb1, Uqcc2, Urah, Urod, Usp14,
Vdac2, Vps25, Vps29, Vtn, Wdr13, Wdr83os, Xylb, Yipf5, Ywhag
